CPC006 HT29 6H-BRD-K56411643-10.0
Homo sapiens, Enrichr library LINCS L1000 Chem Pert

Set type: genes differentially expressed after treatment with a drug or compound
Resource: https://clue.io/

Up-regulated or higher (141):
AASS, ADCYAP1, ADH5, AGO2, AK2, ANXA2P1, AP1M2, AP2S1, APAF1, APBA1, APEH, APOE, ARHGAP19, ARHGAP22, ARHGAP28, ARHGEF15, ARHGEF3, ARIH1, ARL6IP1, ARRB2, ATAD2, ATP11A, AZGP1P1, B9D2, BAP1,
BATF, BBX, BCL6, BIRC2, C1QA, C1QB, C5, CA14, CACNA1D, CACNG4, CACNG5, CACYBP, CALU, CAPN10, CAPZA2, CASP1, CCKAR, CCL25, CCR9, CD93, CDC14A, CDC40, CDH3, CEP76, CFH,
CHMP1B, CNPY2, CNTN1, COL1A1, COPZ2, CPD, CRBN, CRKL, CST8, DCAF11, DERA, DGCR11, DHRS12, DICER1, DNAI2, DSG2, DTL, DUSP5, EDEM3, EPHA3, EPOR, EPS8L1, ESD, ETV2, EZH1,
FN1, FOSL2, FOXC2, GABRB3, GLP2R, GPR107, GPR22, GTF2H2B, GTF2H3, GTPBP1, HEBP1, HEMK1, HIGD1B, HIGD2A, HLF, HLTF, HNF4G, HOMER2, HSP90B1, HSPH1, INTS3, ITGB3, ITM2B, ITPR1, JPT2,
KIRREL1, LAP3, LHPP, LOXL3, MAP3K7CL, MPIG6B, NOTCH1, NR2F6, PHGDH, PKP3, PLCE1, PMM2, PMPCA, PNLIPRP2, POLD4, POU5F1P4, PPCDC, PRKAG2, PSMD9, PTK2B, PTPN22, RARB, RBMX, REG1CP, SH3BP5,
SORBS3, SPACA9, ST3GAL6, STUM, SUB1, SYK, TBC1D1, TLCD3A, UBE2C, UTP14A, UTP25, VAV3, VWA7, XK, XYLB, ZNF586

Down-regulated or lower (79):
SLF2 MTCL1 RPN1 ICAM1 LPGAT1 CPNE6 CALM1 JADE2 TAT ANXA2 FKBP4 COPS7B FBN1 CTSE CLUL1 ADAMTS7 ZSCAN18 CD86 MAPKAPK2 GFPT1 AUP1 ZSCAN2 ADAMTS2 CCDC33 NHLRC2
CLPTM1 JMJD6 SYNRG DDX17 CLEC1B HAND2 NUS1P3 COPB2 TMCO1 ARPC5 CALU CHRNA5 EGFR TDRD3 HIF1AN SYPL1 ADRB3 BRD4 HROB CPOX AKR1C1 DAXX SKIC2 STAT5B DDX47
CNOT4 TP53BP1 ACOT7 ARL6IP4 ABHD2 HDAC6 GRIA3 BLMH DPP6 GABRE PSMD10 ALDH9A1 PLEKHH3 CHL1 EYA2 EIF2B1 ALDOA YRDC EIF4EBP1 CCL5 CCT7 PIK3R4 HK3 GGNBP2 RECK
FAR2 GPX1 SMNDC1 GABRA4
